GW4064
Homo sapiens, Harmonizome dataset DeepCoverMOA Drug Mechanisms of Action

Link: https://pubchem.ncbi.nlm.nih.gov/compound/9893571
Set type: drug perturbation
Association: gene-small molecule associations by differential expression of gene following small molecule perturbation
Measurement: protein expression by mass spectrometry

High expression (100):
NR1D2, SBSN, TTBK2, OMA1, CHPF, ASTE1, CYP24A1, ZFHX4, F13A1, TSPAN33, TCEA2, AZGP1, SMARCD3, ZCCHC24, PRELID1, PRR36, WDR24, KLHL15, NTHL1, ADAMTS14, TFPI, STC2, HSBP1, ATF6B, ACSM3,
KPTN, BCORL1, CYBA, AZIN1, UST, TRIB3, ITFG2, MYH2, EPHB3, MCOLN1, SAT2, SREBF2, FAM135A, LDLR, ANKRD36, TMEM120A, DEAF1, PITX2, ZNF142, PSMB9, ADCK1, PPP1R3D, DSE, PRELID3B, ADPRHL1,
ZNF446, FBXL15, FAM20C, SREBF1, GAPDH, ATP9B, ARL6IP6, CHTF8, SRPX, BDNF, ANKRD46, CDON, COMMD5, SCD, ACSL4, CNOT8, ARL5A, CUX2, THAP11, ZNF337, DST, TIMM8B, PGBD1, PDE9A, SUCO,
SMG9, MEST, HIPK1, ANAPC16, KIAA0586, NCKAP5L, RNF26, ABCA3, COX10, EVI5L, HROB, MAGEE1, PEF1, MSLN, ZFP36, ZNF160, RSL24D1, LAMA1, BORA, SPEG, SUPT3H, RPGR, ANKRD16, ANKRD12, AP4S1

Low expression (100):
CLGN C1QTNF3 USP20 TOR2A TRMO FAM241A CCDC43 LAMA3 RETREG2 TMEM219 ENC1 CLCN5 SLC35A4 PRF1 FADS1 GLT8D1 MED10 PLIN2 CCNDBP1 MICOS10 TACSTD2 PAQR7 NPDC1 RHOQ IFITM3
TMBIM6 CELSR2 TP73 FAT4 ZNF646 AGRN DOHH NT5DC3 SH3RF2 PIGO ERO1B TMX2 RGP1 ENTPD4 RNF139 TNNC2 LPCAT2 RAPGEF5 CRLF1 CBY1 MYL3 TOR3A ACVR1B CALM2 MARK4
MFN1 ARSK ZNF436 POLQ ZBTB39 ABHD17B LRPAP1 RNF115 HMGCR CELSR3 ITPRIP PISD C1orf50 MINDY2 COBL GALNT14 SLC27A1 UQCRQ PLOD2 MRC2 RDH10 OASL EPM2AIP1 PUM1 MDK
TSPAN15 UBE2J2 SIDT2 EPDR1 YIPF1 TRHDE HM13 CLTA SYT17 PLPP6 INVS PNPLA2 POLR2I ARRDC1 STYK1 NAA38 SLC38A5 ANKH DNAJB14 ZDHHC18 H1-0 APBA3 COX5B TMEM59 BID
